Screen: Increased/decreased  ACE2  cell surface abundance in HuH-7
Species: Homo sapiens
Database: BioGRID ORCS
Description: A genome-wide CRISPR screen was carried out in liver-derived HuH7 cells to identify cell type specific positive and negative regulators of ACE2 surface abundance. The authors listed the top ranked gene hits in Table S1.
Cells: HuH-7 (Hepatoma Cell Line)
Setup: Timecourse, 14 Days
Phenotype: protein/peptide distribution
Library: GECKO v2 (CRISPRn, knockout, Cas9)
Format: Pool, positive and negative selection
Genes scored: 21661
Analysis: MaGeCK
Hit criterion: Score.1 (Rank) < 23.0 OR Score.3 (Rank) < 23.0
Study: Sherman EJ (2022), PMID 35231079

Hits (44):
- MED17 (mediator complex subunit 17): Rank 1
- S100A7 (S100 calcium binding protein A7): Rank 2
- STOX2 (storkhead box 2): Rank 3
- COQ7 (coenzyme Q7, hydroxylase): Rank 4
- AGER (advanced glycosylation end-product specific receptor): Rank 5
- TTLL9 (tubulin tyrosine ligase like 9): Rank 6
- SYNC (syncoilin, intermediate filament protein): Rank 7
- TOM1L1 (target of myb1 like 1 membrane trafficking protein): Rank 8
- SLX1A (structure-specific endonuclease subunit SLX1A): Rank 9
- MIR4472-2 (microRNA 4472-2): Rank 10
- ZNF552 (zinc finger protein 552): Rank 11
- SETD1A (SET domain containing 1A, histone lysine methyltransferase): Rank 12
- ZEB2 (zinc finger E-box binding homeobox 2): Rank 13
- ADGRB1 (adhesion G protein-coupled receptor B1): Rank 14
- OR5K3 (olfactory receptor family 5 subfamily K member 3): Rank 15
- LDLRAD3 (low density lipoprotein receptor class A domain containing 3): Rank 16
- SFPQ (splicing factor proline and glutamine rich): Rank 17
- CRYAA (crystallin alpha A): Rank 18
- CRYBB2 (crystallin beta B2): Rank 19
- ANKS6 (ankyrin repeat and sterile alpha motif domain containing 6): Rank 20
- MIR7114 (microRNA 7114): Rank 21
- HAO1 (hydroxyacid oxidase 1): Rank 22
- NOC4L (nucleolar complex associated 4 homolog): Rank 5.72e+03
- GTF2B (general transcription factor IIB): Rank 6.98e+03
- PSMA4 (proteasome 20S subunit alpha 4): Rank 9.74e+03
- RPL35 (ribosomal protein L35): Rank 1.05e+04
- CHMP2A (charged multivesicular body protein 2A): Rank 1.18e+04
- OR52W1 (olfactory receptor family 52 subfamily W member 1): Rank 1.41e+04
- ARVCF (ARVCF delta catenin family member): Rank 1.43e+04
- WIPF2 (WAS/WASL interacting protein family member 2): Rank 1.62e+04
- ACTR1A (actin related protein 1A): Rank 1.77e+04
- DPP3 (dipeptidyl peptidase 3): Rank 1.79e+04
- B3GNT7 (UDP-GlcNAc:betaGal beta-1,3-N-acetylglucosaminyltransferase 7): Rank 1.86e+04
- MIR6859-1 (microRNA 6859-1): Rank 2.06e+04
- APRT (adenine phosphoribosyltransferase): Rank 2.07e+04
- SLC37A3 (solute carrier family 37 member 3): Rank 2.09e+04
- GAREM2 (GRB2 associated regulator of MAPK1 subtype 2): Rank 2.12e+04
- PSAP (prosaposin): Rank 2.13e+04
- ERBB2 (erb-b2 receptor tyrosine kinase 2): Rank 2.14e+04
- SEC22C (SEC22 homolog C, vesicle trafficking protein): Rank 2.14e+04
- BAMBI (BMP and activin membrane bound inhibitor): Rank 2.15e+04
- RNF126 (ring finger protein 126): Rank 2.17e+04
- ASAP1 (ArfGAP with SH3 domain, ankyrin repeat and PH domain 1): Rank 2.17e+04
- UROD (uroporphyrinogen decarboxylase): Rank 2.17e+04
